Cortex RNA M2 Module (Blue) PMID26900923
Homo sapiens, Enrichr library HDSigDB Human 2021

Study: PMID:26900923
Set type: gene signatures collected for Huntington's disease research
Resource: https://www.hdinhd.org/

Genes (83):
- ACTN2 (actinin alpha 2)
- ADCY5 (adenylate cyclase 5)
- ADORA2A (adenosine A2a receptor)
- ALDH5A1 (aldehyde dehydrogenase 5 family member A1)
- ANKK1 (ankyrin repeat and kinase domain containing 1)
- ANKRD63 (ankyrin repeat domain 63)
- ANO2 (anoctamin 2)
- CACNG4 (calcium voltage-gated channel auxiliary subunit gamma 4)
- CCDC187 (coiled-coil domain containing 187)
- CD4 (CD4 molecule)
- CDH4 (cadherin 4)
- CHST11 (carbohydrate sulfotransferase 11)
- CPNE5 (copine 5)
- DACH1 (dachshund family transcription factor 1)
- DCLK3 (doublecortin like kinase 3)
- DMKN (dermokine)
- DNAI4 (dynein axonemal intermediate chain 4)
- DRD1 (dopamine receptor D1)
- DRD2 (dopamine receptor D2)
- ENTPD3 (ectonucleoside triphosphate diphosphohydrolase 3)
- EPYC (epiphycan)
- FGF3 (fibroblast growth factor 3)
- FILIP1 (filamin A interacting protein 1)
- GDNF (glial cell derived neurotrophic factor)
- GNAL (G protein subunit alpha L)
- GNG7 (G protein subunit gamma 7)
- GPR52 (G protein-coupled receptor 52)
- GPR6 (G protein-coupled receptor 6)
- GPR83 (G protein-coupled receptor 83)
- GPR88 (G protein-coupled receptor 88)
- GPX6 (glutathione peroxidase 6)
- HTR1D (5-hydroxytryptamine receptor 1D)
- HTR4 (5-hydroxytryptamine receptor 4)
- IDO1 (indoleamine 2,3-dioxygenase 1)
- IMPG1 (interphotoreceptor matrix proteoglycan 1)
- ITGA9 (integrin subunit alpha 9)
- KAZN (kazrin, periplakin interacting protein)
- KCNA5 (potassium voltage-gated channel subfamily A member 5)
- KRT9 (keratin 9)
- LRIG1 (leucine rich repeats and immunoglobulin like domains 1)
- LRRC10B (leucine rich repeat containing 10B)
- NDST4 (N-deacetylase and N-sulfotransferase 4)
- NECAB2 (N-terminal EF-hand calcium binding protein 2)
- NEXN (nexilin F-actin binding protein)
- NFATC2 (nuclear factor of activated T cells 2)
- OPRK1 (opioid receptor kappa 1)
- P2RY1 (purinergic receptor P2Y1)
- PDE10A (phosphodiesterase 10A)
- PDE1B (phosphodiesterase 1B)
- PDE7B (phosphodiesterase 7B)
- PDYN (prodynorphin)
- PDZD2 (PDZ domain containing 2)
- PENK (proenkephalin)
- PITPNC1 (phosphatidylinositol transfer protein cytoplasmic 1)
- PPP1R1B (protein phosphatase 1 regulatory inhibitor subunit 1B)
- PRKCH (protein kinase C eta)
- PTCH2 (patched 2)
- PTPN7 (protein tyrosine phosphatase non-receptor type 7)
- PTPRVP (protein tyrosine phosphatase receptor type V, pseudogene)
- RARB (retinoic acid receptor beta)
- RASD2 (RASD family member 2)
- RASGRP2 (RAS guanyl releasing protein 2)
- REM2 (RRAD and GEM like GTPase 2)
- RGS8 (regulator of G protein signaling 8)
- RGS9 (regulator of G protein signaling 9)
- RXRG (retinoid X receptor gamma)
- SALL2 (spalt like transcription factor 2)
- SCN4B (sodium voltage-gated channel beta subunit 4)
- SCUBE3 (signal peptide, CUB domain and EGF like domain containing 3)
- SERPINA9 (serpin family A member 9)
- SEZ6 (seizure related 6 homolog)
- SH3RF2 (SH3 domain containing ring finger 2)
- SLC35D3 (solute carrier family 35 member D3)
- STK26 (serine/threonine kinase 26)
- SUSD2 (sushi domain containing 2)
- SV2C (synaptic vesicle glycoprotein 2C)
- TAC1 (tachykinin precursor 1)
- TBC1D8 (TBC1 domain family member 8)
- TMEM91 (transmembrane protein 91)
- TRIM54 (tripartite motif containing 54)
- UNC13C (unc-13 homolog C)
- UPB1 (beta-ureidopropionase 1)
- ZSWIM5 (zinc finger SWIM-type containing 5)
